CB-73-HZ47_10uM
Homo sapiens, Harmonizome dataset NIBR DRUG-seq U2OS MoA Box Gene Expression Profiles

Dose=10uM, Morpholine-4-carboxylic acid {1-[(benzyloxymethyl-cyano-methyl)-carbamoyl]-3,3-dimethyl-butyl}-amide, Cathepsin S Inhibitors targeting CTSS (Novartis, 11058796)

Link: https://pubchem.ncbi.nlm.nih.gov/compound/11058796
Set type: drug perturbation
Association: gene-drug perturbation associations by differential expression of gene following drug perturbation
Measurement: gene expression by RNA-seq

Increased expression (270):
MMP9, HRNR, ATP6V0B, TIMP1, TGM2, KISS1, HMGA1, FKBP1A, TNIP1, SRMS, PSMD2, SELENOM, SAA2, ID3, PLAUR, NFKBIA, FOXD1, CD59, ITGB5, SCG5, PFN1, LAMC2, SPHK1, IL32, TM4SF1,
RANGAP1, SSR3, SIGLEC15, SERPINA1, ARPC1B, MFSD2B, AMPD2, LINC02762, ITPA, MT2A, SNU13, TRAF1, CTSB, EFHD2, PLEC, BOP1, ESM1, ROBO4, IL4I1, CIB1, UPP1, AUP1, CXCL8, CLEC11A, SHC1,
GSTO1, ALPL, RPS28, RHOC, PSMG3, CCL3, ETV4, RELB, MAP2K3, SMAGP, CSF2, CSNK1E, SEC61A1, MYEOV, IPO4, TIE1, FABP4, TSPO, TMEM147, NEDD4L, MVP, RNASEK, BIRC3, IL1A, SOD2,
FOSL1, EIF5AL1, SDC4, IL24, PLAU, BCL2A1, DDX41, ADRM1, ITGA2, HDAC5, SPNS1, KCNMA1, SLC25A37, ANTXR2, ATP5MC1, CD44, MT1H, EIF4EBP1, IER3, NFKBIE, PPP1R18, TSPAN4, CD82, RPS5, LETM2,
TMEM208, BIK, EIF3C, KRT18, SEMA7A, HGS, PPIF, ADGRE1, COL13A1, GPR176, RRP9, PI3, NPM3, G0S2, MYL2, DUS1L, TNFAIP3, FXYD5, PSMD13, SH3BGRL3, FARSA, TMEM158, SNRPB, IMP4, SYTL3,
CISD1, MLC1, TPM2, ARHGAP22, PHC2, MYDGF, ETNK2, MMP10, SQSTM1, NFKB2, PPAN-P2RY11, YIF1A, GUK1, SLAMF9, DVL1, MRPL12, FAU, ZNRD2, C8orf33, SPRR2D, IFITM3, RPLP2, NLRP3, AGTRAP, SLC25A19,
EHBP1L1, LAMA1, AREG, SSR4, OPTN, RELT, TIMM13, CLMB, PTPRR, SDF2L1, ISG20, OSCAR, CATSPER1, NHP2, CTSS, PFDN2, MAP7D1, VGF, PPP1R15A, TGFB1, EEF1AKMT4, AP2S1, NAA10, MGAT5, RFTN1,
CTPS1, OSBP2, BMP2, PRELID1, MRPS34, CLTB, NME1, PRAF2, MAPKAPK3, CAPN2, OAF, RPL37A, UBA52, EDF1, TOMM34, GALNT18, VPS25, HLA-E, RPL18A, ZNHIT1, FMNL1, MMP1, PPP1R14B, VEGFC, SLC52A2,
LPXN, LTBR, TMEM132A, MMP3, INF2, TMEM205, ATG16L2, TPST1, RSL1D1, RXYLT1, STARD3, MCRIP1, SH2D5, VSTM1, IFITM2, ZC3H12A, SFXN3, MAFF, IFFO1, SAA4, PTRH1, CCND3, DNMBP, GRAMD1B, RRP7A,
RNF145, CSF3, EIF3G, WDR45, FOXO1, DDX56, SCO2, CASP4, TUFM, ELOVL1, CLIC1, KLHL21, MGLL, AMDHD2, PSMB7, NPM1, MT1X, GADD45GIP1, XDH, AVPI1, TXNL4B, RPS15, ENG, MAPK12, MRPL41,
BID, COPS6, ZNF593, EXOSC4, APEX2, FIS1, SPCS1, P4HB, PSMD4, GALE, ID1, CCDC85B, ST6GALNAC4, ABHD2, BUD31, DCBLD2, ERRFI1, FKBP1C, IMPDH1, MDH2

Decreased expression (269):
TMSB4X, KRT17, TPM1, CLPTM1L, CRYAB, MDK, MAGED1, S100A10, PCLO, CPA4, KRT80, HAPLN1, PDLIM1, TAGLN, SPARC, CXCL14, ZXDB, MARCKSL1, GLS2, EDN2, RAB11FIP4, RAB7B, FSTL1, MMP24, SELENOW,
CLU, RHOBTB3, FHL2, FOXS1, COL1A1, CLIC3, ALOX5, GADD45B, REXO2, GSTM4, TNNI3, SLC12A7, METRNL, TNNT1, TRIM16, SEMA3B, CALB2, HSPB1, PDXK, PHGDH, LMCD1, CRABP2, LOXL1, FADS2, PCLAF,
GSN, TMEM37, LOXL4, WNT11, IGFBP7, SMPDL3B, SSC4D, MYL9, AP1M2, MAB21L4, FXYD6-FXYD2, RTL8B, ALDH3B1, COL16A1, STMN1, SDC2, FOLR2, PLEKHG4B, TMEM200C, TRO, PMEPA1, ZMIZ1, HRCT1, SH3BGRL, KREMEN2,
PIK3R3, SOX4, PODNL1, HR, PSRC1, PRKCA, TGFBI, APLP1, INKA2, TPT1, NANOS1, RNF187, TUBB2A, CD70, SOCS1, RHOB, NREP, CXXC5, LAMA5, TYMS, RARRES2, ST13, DDB2, FTL, GALNT17,
C11orf71, ACKR3, NCOA1, MOB3B, KRT14, CDKN2C, IGFBP6, BMP4, CDKN2D, ERG28, FDFT1, CADM4, JPH3, KCNH2, IFI30, TK1, C1orf198, ARL6IP1, KRT75, LONP1, LCK, ANXA8L1, RPS27L, BIRC7, FBXO2,
PFDN1, RARG, NOTCH3, CNN1, BEST1, GNAL, ADGRG1, AKR7A2, HCFC1R1, KDM5A, IGFBP5, FBXO7, SYNPO, TCF7L1, TIMP3, NXN, HMGN2, IDH1, ARL3, PARD6G, SERPINE1, MPND, TRIM58, FDXR, CDKN1C,
PDLIM2, CNN3, TMEM255A, MMP19, MN1, GXYLT2, PAFAH1B3, SMIM29, C5orf46, LFNG, TMEM65, AMPH, GP6, TMEM14A, DHRS2, CPA5, FTH1, MEIS1, NAXE, GPC4, SLC67A1, TP53INP2, UCP2, RHPN2, TXNRD2,
TMEM98, SNAPC1, ADCK2, DYSF, RASSF4, KIAA1671, DCHS2, COL5A1, CGB8, SAE1, MVB12B, MINDY4, ABHD4, MAP1B, ALPP, DKK3, CALM1, MSMO1, ECH1, EDIL3, C1QTNF12, KIF20A, TTC38, LRRC37B, ANAPC11,
NEURL1B, KRT81, ZNF48, NPC2, WBP1, EPS8L2, TCP11L1, ZCRB1, RNF103-CHMP3, TNS1, ARRDC3, TSEN15, VPS37D, ASS1, CARD10, HSPB2, EPHB3, GLIPR2, ENAH, CRMP1, BMPR2, KLC3, CLDN4, SERPINH1, TUFT1,
MFAP2, TINAGL1, BANF1, CHRD, SSBP2, TARDBP, RAB11FIP1, COMMD6, IMPA2, SDK1, SNRPN, SLC22A23, DAAM2, STAC, HADH, IFT122, MAGED2, SMIM19, TNNT2, TUBA3C, CDK4, FSCN1, PKIB, TULP4, SYT12,
KLHL4, CWC27, RAB15, UNC13B, CAVIN1, TUBB2B, CDKN3, HNRNPD, SLFN12, ARHGEF40, SEPTIN6, CCL26, PLEKHA1, DNAJB2, PARG, ATF7IP, PRAME, GLI2, TRIM6-TRIM34
